NFATC1
Homo sapiens, Harmonizome dataset LINCS L1000 CMAP CRISPR Knockout Consensus Signatures

nuclear factor of activated T-cells, cytoplasmic, calcineurin-dependent 1. The product of this gene is a component of the nuclear factor of activated T cells DNA-binding transcription complex. This complex consists of at least two components: a preexisting cytosolic component that translocates to the nucleus upon T cell receptor (TCR) stimulation, and an inducible nuclear component. Proteins belonging to this family of transcription factors play a central role in inducible gene transcription during immune response. The product of this gene is an inducible nuclear component. It functions as a major molecular target for the immunosuppressive drugs such as cyclosporin A. Multiple alternatively spliced transcript variants encoding distinct isoforms have been identified for this gene. Different isoforms of this protein may regulate inducible expression of different cytokine genes. [provided by RefSeq, Jul 2013] (NCBI Entrez Gene Database, 4772)

Link: https://ncbi.nlm.nih.gov/gene/4772
Set type: gene perturbation
Association: gene-gene associations by differential expression of gene A following perturbation of gene B
Measurement: gene expression by L1000 assay

Increased expression (250):
XIC, AUTS2, TARP, HSPB1, CLC, PBX3, FCGBP, PRUNE2, FERMT1, FBP1, AQP3, PON3, ATP8B1, LY75, SORL1, ALOX5AP, ITGA8, EFNB2, CEACAM6, TIMM22, IARS2, RCBTB2, NDRG1, CASP10, DHFR,
TFPI2, SLC4A4, HMGCS1, IGFBP2, ADD3, ACAT2, AOC1, PCYOX1, DEFA4, KLK11, ATP10B, PTPRN2, INAVA, SMC1A, HDAC6, HTRA1, NAV2, TARBP1, NFATC3, CEACAM5, IGLL1, ARG1, RFC2, BHMT, COL9A2,
ZNF160, HIP1, NPIPB3, IL2RG, DCT, BBOX1, ZNF721, BPI, PRG2, CX3CR1, PRKCH, CEACAM8, NOX1, RFNG, CDH17, RRM1, MARCKS, MAST4, SLC27A3, DIAPH2, LDOC1, INSM1, KCNK5, ARHGEF28, MAP7,
TCF7, CST7, SYNJ2, NANOG, WNT5B, KRT1, CTSD, BAMBI, EPHX2, IKBKE, S100A12, JMJD6, PLEKHM1, NOP56, DENND1B, CA12, CXADR, ERAP2, FGFBP1, SLC47A1, BMP2, SLC17A3, LYZ, NBPF10, PRKCA,
GOLGA8H, PCSK1N, SHB, GUSBP3, KIF21B, SDC1, CGA, AAMDC, LARS1, PARM1, RBM8A, ATP8A1, EPX, LRP2, CDHR1, IPO9, SLC38A10, HBD, NSG1, PRR11, BCL11B, ZNF430, CXCL3, SLC27A2, LAS1L,
TXNIP, IL10RB, DIP2A, PCSK1, SH3YL1, MS4A3, CLDN3, ANXA3, MMP8, ZNF91, UPB1, COL1A2, KLK10, ERBB2, LMO3, FABP1, PRTN3, CCN2, PTK2B, KCTD12, COLEC11, IPO13, MYB, TYRP1, RAB27A,
GNG4, HAUS2, ZNF611, ZNF665, ZFP36, FBXW12, CTBP2, CYP4F3, NVL, BCL11A, ACAA2, PTPRK, PRKCQ, BGN, FXYD2, ELANE, CYFIP2, KIF3B, PLEKHA1, RNASE3, TIMELESS, ARMCX2, XRCC5, CDA, PMEL,
IFNAR1, ACOX2, PDLIM1, AP1G2, DSG1, COXFA4L2, ABCC3, H2AX, CHI3L1, SRPRA, STX3, SCRIB, CEACAM1, ALCAM, CAPN3, CLIP2, ZKSCAN1, MGAM, IL7R, RRBP1, ADD2, LTB, PGAM1, ZMYND8, LGALS4,
COCH, GPA33, RND3, CTSS, RIN3, KIF11, CLEC5A, LRP4, PGGHG, IVNS1ABP, DSC1, HACL2, ACTN1, HSPA5, GAS6, CYP27B1, CA9, KLHDC8A, NR1I2, RNF43, VIL1, CD1A, POF1B, NDNF, DUSP8,
ARHGDIB, ALDH3A2, KLF7, KAT6B, VNN1, TNFAIP3, SLC37A4, FCN1, CD8A, BCAS3, GTF2H3, SYNPO, CBX1, CBX7, MAP2K7, XRCC2, TRIM44, GBA3, BCAT2, ATP5PD, ENG, ESM1, CHGB, RGS1, CES1

Decreased expression (250):
ASPN, DCN, SERPINF1, FABP4, ADO, CARMIL1, ADH1B, FBLN1, LUM, EGR2, C1S, CHRDL1, CD36, APOD, RNPS1, ECM2, KRT19, COL15A1, ALDH1A3, RAMP1, CSRP3, MFAP5, EEF1A2, OSR2, CYP1B1,
KRT17, MT1M, G0S2, MMP11, PMP22, CXCL13, BAG2, ABCA8, PDGFRL, GULP1, CRISPLD2, SLC30A1, NPY1R, MYBPC1, ETNK1, SFRP1, CHIC2, VCAN, MMP7, SLC19A2, LCP1, OGN, C1QTNF3, PLCB1, METRN,
COL14A1, ANXA5, LAMA2, CEL, PLTP, SRPX, TNFAIP6, NNMT, MFAP4, C1R, SPINK1, SUB1, ADIPOQ, MIR22HG, ADAMTS5, ASNS, NUPR1, LOX, MT1X, SERPINA3, GPX1, DPT, GAS1, LHFPL6, TMEM165,
CHN1, GEM, JAM2, PLA2G2A, LPAR1, MT1F, C3, MMP1, TGIF1, SPON2, CTSK, SECTM1, AMDHD2, GMDS, TMED5, TSPAN13, NR2F1, KRT7, SYT1, RARRES1, IGF1, CCL8, HSD11B1, ACKR1, PTN,
CTH, PTGIS, GOLM1, NPTXR, TPM2, CFH, MAPK6, EGR1, FADS3, MT1E, ZCCHC24, MITF, CILP, BAALC, UBE2S, ZNF267, GABRP, SV2B, MSX1, MSMB, OMD, RGS13, FBLN2, PPP1R15A, CD99,
GPNMB, EMP1, IL6, GTF2B, S100A2, ANXA1, AKAP12, WTAP, SERPINB9, STAM, TGM2, SYNM, CTSH, ATP6V1D, NDN, ZEB1, ITIH5, SNX10, DNAJA3, CHP1, MUC5B, PSAT1, PITX1, SPOCK1, SPON1,
S100P, PFN2, LMCD1, PDE1A, BAD, IL1R1, GRB14, KDSR, LMO2, SPARCL1, THAP9-AS1, MOCOS, CST6, GRAMD2B, STXBP2, SLC16A1, MT3, TBX3, STC2, SVEP1, HIGD1A, CYP26B1, RGCC, INHBB, ABHD4,
GFPT2, TFRC, ZNF410, STOM, CSPG5, CLEC3B, CLDN1, TMEM70, NDP, DAAM2, TPD52L1, PPP1R2, TPSAB1, WASF1, ARHGAP12, CLDND1, TSC22D3, GSTM3, FUT9, DSE, EIF1B, CAPN6, GPC3, GYG1, PTGER3,
DRC9, COL5A2, MXRA5, NFATC1, HMGN5, CFB, SFRP4, CNTN1, MLF1, PRKCB, ADIRF, FAM216A, DNAJC6, HOMER1, PTS, ASPH, GSDME, TMEM135, SAR1B, PDE4DIP, HACD1, MTA1, IDH3A, ELOVL5, DUSP10,
PLAU, CBX6, SDC2, IGFBP6, SMAD3, TBL1XR1, NRBF2, FABP5, MTERF3, MCUB, CDKN1C, INSIG1, JMJD1C, TXNL1, NR1H3, FZD6, TCF12, SELENOF, THAP10, OSBPL8, AMPH, ACYP2, CEPT1, SPP1, SLC35G2
